BRD-K52850071_JAK3 Inhibitor II_HA1E_6.0_h_10.0_um
Homo sapiens, Harmonizome dataset LINCS L1000 CMAP Signatures of Differentially Expressed Genes for Small Molecules

Set type: small molecule perturbation
Association: gene-small molecule associations by differential expression of gene following small molecule perturbation
Measurement: gene expression by L1000 assay

Increased expression (54):
VTCN1 IGHM ASPN CA2 NGRN LGALS8 GLUL WARS1 RGCC MEX3D ARHGEF2 MAPKAPK5 RGS2 NUPR1 IFNAR1 GUSBP11 SLC6A8 COXFA4L2 CEBPG TXNIP IGLV2-23 MARS1 MTHFD2 SPINK2 FBN2
TSC22D3 ACOT13 AIM2 ASNS GUSB SHMT2 FLOT1 1060P11.3 ENO2 AARS1 ECI1 CPA3 PSMF1 CBS C1QB TRIB3 APBB2 BCL6 NVL CD14 DEPP1 MAOA CAT TPD52L1 VEGFA
SELENOP PHGDH SLC7A7 GCLC

Decreased expression (56):
- RPS11 (ribosomal protein S11)
- CYCS (cytochrome c, somatic)
- CBFB (core-binding factor subunit beta)
- CLDN10 (claudin 10)
- STOM (stomatin)
- TSPAN8 (tetraspanin 8)
- PDLIM4 (PDZ and LIM domain 4)
- RPL27A (ribosomal protein L27a)
- CXCL8 (C-X-C motif chemokine ligand 8)
- COL1A1 (collagen type I alpha 1 chain)
- IL6ST (interleukin 6 cytokine family signal transducer)
- UBE2E3 (ubiquitin conjugating enzyme E2 E3)
- PON2 (paraoxonase 2)
- PRPS2 (phosphoribosyl pyrophosphate synthetase 2)
- PTGES (prostaglandin E synthase)
- EGR3 (early growth response 3)
- SFN (stratifin)
- GGH (gamma-glutamyl hydrolase)
- SLC20A1 (solute carrier family 20 member 1)
- CDH2 (cadherin 2)
- GATM (glycine amidinotransferase)
- ATP6V0E1 (ATPase H+ transporting V0 subunit e1)
- SRPX (sushi repeat containing protein X-linked)
- CSGALNACT1 (chondroitin sulfate N-acetylgalactosaminyltransferase 1)
- HOMER1 (homer scaffold protein 1)
- ATP6V0B (ATPase H+ transporting V0 subunit b)
- DEFB1 (defensin beta 1)
- TSLIG3A (tRNA splicing ligase complex subunit 3A)
- DLC1 (DLC1 Rho GTPase activating protein)
- S100A2 (S100 calcium binding protein A2)
- ADH5 (alcohol dehydrogenase 5 (class III), chi polypeptide)
- PTMA (prothymosin alpha)
- TMF1 (TATA element modulatory factor 1)
- MOK (MOK protein kinase)
- DLK1 (delta like non-canonical Notch ligand 1)
- RAB11FIP1 (RAB11 family interacting protein 1)
- ALDH1A3 (aldehyde dehydrogenase 1 family member A3)
- HSPA8 (heat shock protein family A (Hsp70) member 8)
- KRT10 (keratin 10)
- PPIF (peptidylprolyl isomerase F)
- CHL1 (cell adhesion molecule L1 like)
- UGCG (UDP-glucose ceramide glucosyltransferase)
- CBR3 (carbonyl reductase 3)
- EBP (EBP cholestenol delta-isomerase)
- FABP5 (fatty acid binding protein 5)
- PTGDS (prostaglandin D2 synthase)
- YWHAB (tyrosine 3-monooxygenase/tryptophan 5-monooxygenase activation protein beta)
- CCND1 (cyclin D1)
- GLIPR1 (GLI pathogenesis related 1)
- RPL37A (ribosomal protein L37a)
- JPT1 (Jupiter microtubule associated homolog 1)
- NOLC1 (nucleolar and coiled-body phosphoprotein 1)
- XPNPEP1 (X-prolyl aminopeptidase 1)
- SRPRB (SRP receptor subunit beta)
- RPL38 (ribosomal protein L38)
- ANXA5 (annexin A5)
